Set: CPC006 HCC515 6H-BRD-K60219430-10.0
Species: Homo sapiens
Database: Enrichr library LINCS L1000 Chem Pert
Set type: genes differentially expressed after treatment with a drug or compound
Resource: https://clue.io/

Up-regulated or higher (28):
CACYBP P2RY2 LMO4 BCR NOTCH1 FKBP1A BATF APMAP CD3E LRP3 ING1 DYRK1B ZXDC APBB2 DSG2 INF2 ZXDB RBCK1 P2RY14 ZWILCH BHLHE40 MARS1 ZWINT NAXD ADRA1A
LSM14A SKIC2 ACSBG1

Down-regulated or lower (28):
AAK1, ALDH6A1, APEH, BABAM2, BHMT2, CACNA1I, CANX, CD55, CLCA2, CRB1, DAXX, DNTTIP2, EIF4B, ERG, GFI1B, GPATCH3, GTF2E2, ITGB5, ITGBL1, PLEKHH3, SMYD3, TFDP1, WASHC3, ZNF821, ZSCAN12,
ZSCAN16, ZYX, ZZEF1
